Gene set: Tagging Tripotent Plate Mesodermal GSE77879 1
Species: Homo sapiens
Database: Enrichr library RNAseq Automatic GEO Signatures Human
Study: GSE77879
Set type: genes differentially expressed between conditions of a GEO RNA-seq study

Up-regulated or higher (250):
TJP2, GLDC, ADGRV1, SLC7A3, MYO5C, NSG1, FHIP1A, UGP2, ZNF219, LNX1, TOX, HIP1, RP11-240B13.2, MDN1, RYR2, TCF7L1, BNC2, SCAMP5, HLA-DPB2, STRBP, POU5F1, NEDD4L, ITGA6, PIK3CD, SNRPN,
COBL, RRM2B, ZNF589, HHLA1, IDO1, RRAS2, KIF5A, SYNE2, DCLK1, METTL8, RPL39L, ZNF398, SFRP2, CLDN7, GALNT3, TDRP, GRTP1, LIN28A, FGF2, TERF1, ESRP1, ITGA2, FLVCR1, CYFIP2, RAP1GAP2,
CADPS2, CLU, TALDO1, TMEM151B, MAP7, CDCP1, ERBB3, PARP1, SLC25A4, PHF21B, TRNP1, BEND3, CTSC, HELLS, RP11-520B13.8, MMP16, PMEL, COL14A1, DPYSL3, FRAT2, EPPK1, CRIPTO, CKMT1B, PRKG1, TRIM2,
EPB41L4B, CAMKV, LRIG1, SLC7A8, FGD4, WWC2, CYP2S1, RABGAP1L, MYO5A, SPTSSB, INO80D, IGSF1, SAMD12, NUP210, TESMIN, WIPF3, SCNN1A, CNMD, CSMD2, UGT8, UNC13A, WWC1, GDPD2, PLAAT3, PATJ,
AASS, MAD2L2, HS3ST5, CNTN1, USP32, CGN, FUT9, DNMT3B, MACC1, PHC1, ZNF322P1, RP5-862P8.2, INA, FAM111A, NANOG, CLN8, ABHD12B, JADE1, MAL2, CKMT1A, DNAJB6, TENT5B, CCN2, PODXL, MAGI1,
ARFGEF3, VEPH1, VASH2, GABRP, SALL2, PIWIL2, GABRA5, TTC9, CDH1, ZSCAN10, GRIA4, STC2, HOOK1, CDCA7L, C13orf42, ATP8A2, ADAM22, TM7SF3, KIF1A, PIM2, SCG5, CTNND2, CALB1, CEBPZ, VAT1L,
EFL1, ZNF770, PCDH1, SCGB3A2, SEMA4D, COX7C, LPAR3, STEAP2, TSPAN2, ESRP2, OR7E12P, PDCD2L, TRERF1, JARID2, FOXO1, EPCAM, LRAT, PPM1B, ANKRD18CP, MARVELD3, SHANK2, GLYATL1, WNK2, CXADR, SFRP1,
USP44, SEL1L3, SNX18P3, BEND4, MFGE8, SBK1, CD24, RALGPS1, OCLN, PPP2R2B, HDAC9, ADCY1, RP11-701H24.9, DBNDD2, ATP8A1, VLDLR, APELA, SORT1, LRRK1, SYT6, POLR3G, PDPN, PCNX2, SAMHD1, NELL2,
LARGE2, WSCD1, QSER1, CHRDL1, CRYBG1, NLGN4X, PAWR, CHML, CDH3, PLPP3, UCHL1, SMPDL3B, DPPA4, TTF2, KNOP1, ATXN7L1, ERBB2, TRIM25, GPR176, PPP1R9A, PPM1E, ZFHX2, NEB, PHC1P1, AKAP1,
CADM2, LRRN1, AC091493.1, GALNT17, GRHL2, B3GALT5, PMAIP1, SNTG2, ANKRD18DP, UNC5D, PTPRZ1, WDR35, LRP8, CLDN6, RRAGD, SOX2, FAM124A, PNMA2, TRIM22, GRID2, TRIM71, CNKSR2, TMEM178B, DPPA5, SEPTIN3

Down-regulated or lower (250):
AC092646.1, ACP3, ADAM12, ADAM19, ADAMTS3, ADAMTS9, ADGRA2, ADGRG6, ALDH2, ALPK2, ANGPT2, ANPEP, ANTXR2, ANXA6, APAF1, APLNR, APOBEC3G, ARHGAP24, ARHGAP29, ARHGAP31, ATP8B4, BAG3, BAMBI, BMP2, BMP4,
BMP5, BMPER, BMPR2, CA2, CALCRL, CD1D, CDC42EP4, CDH11, CDR1, CERCAM, CFC1, CNKSR3, COL11A1, COL1A2, COL5A1, COL5A2, COL6A2, COL6A4P2, COL6A6, COLEC12, CREG1, CRLS1, CYP27A1, DCBLD1, DLC1,
DLL3, DNAH2, DNAJC15, DOK4, DOK6, DUSP10, DUSP6, ECE1, ELMO1, ENC1, EOMES, EPB41L3, EPHB3, ERBB4, EVX1, FAM114A1, FAM89A, FBN1, FBN2, FKBP9, FLNC, FLRT2, FMOD, FN1, FOSB,
FOXF1, FREM1, FSHR, FURIN, GADD45A, GATA2, GATA4, GATA6, GLIPR2, GPC6, GRAP2, GTF3AP5, HAND1, HAND2, HAPLN1, HAS2, HECW2, HEG1, HEY1, HGSNAT, HHIPL2, HOXB2, HOXB3, HOXB4, HOXB5,
HOXB9, HS3ST3A1, ID2, ID3, IFI16, IGF2, IGFBP4, IKBIP, IKZF1, IL13RA1, IL6ST, ISLR, ITGA5, ITGA8, ITGA9, ITPR1, ITPRID2, JCAD, KCNH5, KDM7A, KIF26B, KIFAP3, KLF3, KRT19, KRT8,
LEF1, LGR5, LHX1, LIFR, LIX1L, LOX, LPGAT1, LRIG3, LRRC32, LRRN4, MAGEB3, MAGED2, MAGI3, MAML3, MAP3K1, MCC, MEIS1, MEIS2, MFAP4, MIDEAS, MIXL1, MMP2, MRC2, MSX1, MSX2,
MYADM, MYOF, NBPF15, NCAM1, NKD1, NPY, NR4A1, NRP1, NRP2, NTS, ODF2, P3H2, PAPSS1, PAX2, PCDH10, PCDH17, PDE10A, PDE4D, PDGFRA, PDGFRB, PIK3R1, PLAGL1, PLK2, PLOD1, PLOD2,
PLXNA2, PLXND1, PMP22, PPFIBP1, PRDM1, PRDM8, PREX1, PROS1, PROX1, PRTG, PSKH2, PSTPIP2, PTPRE, PTPRM, RAB31, RASGRP3, RCSD1, RGL1, RGS5, RHOB, RHOBTB3, RNF19A, RNF24, ROR2, SERPINB9,
SERPINE2, SETBP1, SETD7, SIPA1L2, SLC10A7, SLC40A1, SLCO2A1, SMAD7, SMAD9, SNAI1, SNAI2, SNPH, SOAT1, SPARC, SPIN4, SPRED2, SPRY2, SRC, ST3GAL1, SYNJ1, TBX2, TBX3, TENM4, TFPI, TGFB1,
TIPARP, TMEM185A, TMEM263, TMEM88, TMLHE, TMOD1, TNC, TNFSF14, TNFSF9, TNS1, TSC22D3, TTC28, TTC39B, UNC5C, VIM, WIPF1, WIPI1, WLS, WNT3, WNT5A, ZCCHC24, ZEB1, ZEB2, ZNF611, ZNF792
